# LJP005 MCF10A 3H-LDN-193189-3.33

Organism: Homo sapiens
Source: Enrichr library LINCS L1000 Chem Pert
Set type: genes differentially expressed after treatment with a drug or compound
Resource: https://clue.io/

Up-regulated or higher (39):
- ABCC5 (ATP binding cassette subfamily C member 5)
- CD47 (CD47 molecule)
- CD55 (CD55 molecule (Cromer blood group))
- CXCL1 (C-X-C motif chemokine ligand 1)
- CXCL2 (C-X-C motif chemokine ligand 2)
- CXCL3 (C-X-C motif chemokine ligand 3)
- CXCL8 (C-X-C motif chemokine ligand 8)
- GADD45A (growth arrest and DNA damage inducible alpha)
- GADD45B (growth arrest and DNA damage inducible beta)
- GPRC5A (G protein-coupled receptor class C group 5 member A)
- ICAM1 (intercellular adhesion molecule 1)
- IER3 (immediate early response 3)
- IGFBP5 (insulin like growth factor binding protein 5)
- LYZ (lysozyme)
- MAFF (MAF bZIP transcription factor F)
- MSMB (microseminoprotein beta)
- MT1X (metallothionein 1X)
- NR4A1 (nuclear receptor subfamily 4 group A member 1)
- NR4A2 (nuclear receptor subfamily 4 group A member 2)
- NTRK2 (neurotrophic receptor tyrosine kinase 2)
- RFX5 (regulatory factor X5)
- RGS2 (regulator of G protein signaling 2)
- S100A8 (S100 calcium binding protein A8)
- SERPINB7 (serpin family B member 7)
- SFRP1 (secreted frizzled related protein 1)
- SIK1 (salt inducible kinase 1)
- SLC6A14 (solute carrier family 6 member 14)
- SRGN (serglycin)
- STIMATE (STIM activating enhancer)
- STOM (stomatin)
- SYNGR3 (synaptogyrin 3)
- TFF3 (trefoil factor 3)
- TGFA (transforming growth factor alpha)
- TNFAIP3 (TNF alpha induced protein 3)
- TNIP1 (TNFAIP3 interacting protein 1)
- TRIM22 (tripartite motif containing 22)
- TSC22D3 (TSC22 domain family member 3)
- WIPI1 (WD repeat domain, phosphoinositide interacting 1)
- XBP1 (X-box binding protein 1)

Down-regulated or lower (21):
- PIK3R1 (phosphoinositide-3-kinase regulatory subunit 1)
- CKB (creatine kinase B)
- SCGB1D2 (secretoglobin family 1D member 2)
- ENPP2 (ectonucleotide pyrophosphatase/phosphodiesterase 2)
- WFDC2 (WAP four-disulfide core domain 2)
- PDE4DIP (phosphodiesterase 4D interacting protein)
- EIF5 (eukaryotic translation initiation factor 5)
- LIMCH1 (LIM and calponin homology domains 1)
- HPGD (15-hydroxyprostaglandin dehydrogenase)
- PDGFRA (platelet derived growth factor receptor alpha)
- TSKU (tsukushi, small leucine rich proteoglycan)
- ALDH1A2 (aldehyde dehydrogenase 1 family member A2)
- CDC42 (cell division cycle 42)
- RAMP1 (receptor activity modifying protein 1)
- CKAP4 (cytoskeleton associated protein 4)
- MYBPC1 (myosin binding protein C1)
- DKK1 (dickkopf Wnt signaling pathway inhibitor 1)
- IFIT1 (interferon induced protein with tetratricopeptide repeats 1)
- BAD (BCL2 associated agonist of cell death)
- PGAM1 (phosphoglycerate mutase 1)
- SCGB2A1 (secretoglobin family 2A member 1)
